Gene set: CPC008 HT29 6H-ncgc00242557-01-10.0
Species: Homo sapiens
Database: Enrichr library LINCS L1000 Chem Pert
Set type: genes differentially expressed after treatment with a drug or compound
Resource: https://clue.io/

Up-regulated or higher (11):
- CPNE3 (copine 3)
- DCUN1D4 (defective in cullin neddylation 1 domain containing 4)
- FAM135A (family with sequence similarity 135 member A)
- GPR65 (G protein-coupled receptor 65)
- ART1 (ADP-ribosyltransferase 1)
- HNRNPH2 (heterogeneous nuclear ribonucleoprotein H2)
- ANGPT2 (angiopoietin 2)
- BGN (biglycan)
- CYP3A43 (cytochrome P450 family 3 subfamily A member 43)
- DHRS12 (dehydrogenase/reductase 12)
- ADM (adrenomedullin)

Down-regulated or lower (19):
NR4A2 BEX4 BRD3OS ATAD2 IMPDH1 KDM3A MTCL1 HUS1 LEPR SHTN1 IL22RA1 KIR3DL1 DNMT1 HUNK ITCH TAF6 TM4SF1 HFE ATP2A3
